Organism: Homo sapiens
Source: Harmonizome dataset Carcinogenome Chemical Perturbation Carcinogenicity Signatures
Set type: small molecule perturbation
Association: gene-small molecule perturbation associations by differential expression of gene following small molecule perturbation
Measurement: gene expression by L1000 assay

Increased expression (5):
PPARG HYOU1 ICAM3 IPO13 PMM2

Decreased expression (8):
- NCK1 (NCK adaptor protein 1)
- ALDH1A1 (aldehyde dehydrogenase 1 family member A1)
- PDLIM1 (PDZ and LIM domain 1)
- TM9SF3 (transmembrane 9 superfamily member 3)
- TES (testin LIM domain protein)
- PLS1 (plastin 1)
- CNPY3 (canopy FGF signaling regulator 3)
- MINDY1 (MINDY lysine 48 deubiquitinase 1)

Set: CRCGN015_HEPG2_48H:J05
vinyl toluene 33.32 um perturbation at 48 h in HEPG2 (Carcinogenome)
